3-acetylcoumarin-5259
Homo sapiens, Harmonizome dataset CMAP Signatures of Differentially Expressed Genes for Small Molecules

Set type: small molecule perturbation
Association: gene-small molecule associations by differential expression of gene following small molecule perturbation
Measurement: gene expression by microarray

Increased expression (100):
SNHG14, AMPD3, DVL2, HGD, HNF4A, KANK1, SLC7A9, CD83, RSPH14, PTPRCAP, CYP4B1, CLEC2D, TMPRSS15, CCL27, S100A8, CFAP70, KRT37, SCN10A, RIF1, SLC39A9, ALOX12, CYP1A1, HCG4B, OAS2, RHBG,
RAB3GAP2, FST, GLP1R, TBXT, LTC4S, PLAT, ZXDB, SLC19A3, MIR9-1HG, ATN1, SLC2A1, SULT4A1, ACP3, FLOT1, RUNX1, CASP10, GZMK, XIAP, SEMA6D, MYLK, DSC3, DGCR2, IFIT1, SERPINI2, ADCY10,
PER1, KLK8, TBC1D22A, SVIL, RORC, ZNF362, KDM5C, SYT5, ANKRD2, FOXG1, CHRNB3, ATP2A2, GRIK5, ADORA1, DCN, TBX5, LY86, PRKCB, NDRG2, FLJ11292, CDO1, PIK3R5, HNF1B, S100A7, FCGBP,
CYP1B1, ZNF37BP, H3C11, MPL, INHBC, ZNF76, ARFGEF2, BMP3, B3GNT4, VN1R1, CBL, GAD2, ATG16L1, SHFL, CASP2, TBC1D2, ARID3B, ATOSB, CTNS, PLA2G2A, ITGA3, GABRA5, TBX19, UCP1, ARNT

Decreased expression (98):
- SOAT2 (sterol O-acyltransferase 2)
- COL9A2 (collagen type IX alpha 2 chain)
- OVOL1 (ovo like transcriptional repressor 1)
- RHBDD3 (rhomboid domain containing 3)
- BBC3 (BCL2 binding component 3)
- UBQLN4 (ubiquilin 4)
- HLA-DMA (major histocompatibility complex, class II, DM alpha)
- MRPL41 (mitochondrial ribosomal protein L41)
- SCHIP1 (schwannomin interacting protein 1)
- MMP15 (matrix metallopeptidase 15)
- CRELD1 (CRELD disulfide isomerase 1)
- ARHGEF17 (Rho guanine nucleotide exchange factor 17)
- ZNF750 (zinc finger protein 750)
- FILIP1L (filamin A interacting protein 1 like)
- STAG3 (STAG3 cohesin complex component)
- TRIM36 (tripartite motif containing 36)
- CEP295 (centrosomal protein 295)
- SLC22A14 (solute carrier family 22 member 14)
- GINS4 (GINS complex subunit 4)
- AGMAT (agmatinase (putative))
- USB1 (U6 snRNA biogenesis phosphodiesterase 1)
- STAG3L4 (STAG3 cohesin complex component like 4 (pseudogene))
- NKX3-2 (NK3 homeobox 2)
- NLRX1 (NLR family member X1)
- TMEM254 (transmembrane protein 254)
- LRRC37A3 (leucine rich repeat containing 37 member A3)
- FBXW12 (F-box and WD repeat domain containing 12)
- GUSBP3 (GUSB pseudogene 3)
- PITX2 (paired like homeodomain 2)
- ZNF652 (zinc finger protein 652)
- MTCP1 (mature T cell proliferation 1)
- GNG3 (G protein subunit gamma 3)
- ZNF480 (zinc finger protein 480)
- NFE2L3 (NFE2 like bZIP transcription factor 3)
- EHMT1 (euchromatic histone lysine methyltransferase 1)
- SLC2A6 (solute carrier family 2 member 6)
- SCML2 (Scm polycomb group protein like 2)
- RNF43 (ring finger protein 43)
- ZNF787 (zinc finger protein 787)
- PGPEP1 (pyroglutamyl-peptidase I)
- DNAH17 (dynein axonemal heavy chain 17)
- RGS19 (regulator of G protein signaling 19)
- SCGB2A2 (secretoglobin family 2A member 2)
- HAMP (hepcidin antimicrobial peptide)
- FAAP100 (FA core complex associated protein 100)
- ASPSCR1 (ASPSCR1 tether for SLC2A4, UBX domain containing)
- TM7SF3 (transmembrane 7 superfamily member 3)
- CAPN15 (calpain 15)
- ZIC3 (Zic family zinc finger 3)
- EDAR (ectodysplasin A receptor)
- SLC37A1 (solute carrier family 37 member 1)
- H1-3 (H1.3 linker histone, cluster member)
- IFI27 (interferon alpha inducible protein 27)
- CHST8 (carbohydrate sulfotransferase 8)
- VPS50 (VPS50 subunit of EARP/GARPII complex)
- LIME1 (Lck interacting transmembrane adaptor 1)
- MTA2 (metastasis associated 1 family member 2)
- ETV6 (ETS variant transcription factor 6)
- ZNF329 (zinc finger protein 329)
- SAYSD1 (SAYSVFN motif domain containing 1)
- TLR5 (toll like receptor 5)
- CTNNBIP1 (catenin beta interacting protein 1)
- UBXN6 (UBX domain protein 6)
- MRPS18C (mitochondrial ribosomal protein S18C)
- DNAL4 (dynein axonemal light chain 4)
- MICAL3 (microtubule associated monooxygenase, calponin and LIM domain containing 3)
- RPL23AP32 (ribosomal protein L23a pseudogene 32)
- ERN2 (endoplasmic reticulum to nucleus signaling 2)
- DNM3 (dynamin 3)
- H4C5 (H4 clustered histone 5)
- TEP1 (telomerase associated protein 1)
- LAMB3 (laminin subunit beta 3)
- PDE6B (phosphodiesterase 6B)
- CMKLR2 (chemerin chemokine-like receptor 2)
- DGKE (diacylglycerol kinase epsilon)
- B4GALT2 (beta-1,4-galactosyltransferase 2)
- PRKCE (protein kinase C epsilon)
- H2AC18 (H2A clustered histone 18)
- BTBD8 (BTB domain containing 8)
- RFPL3 (ret finger protein like 3)
- TBC1D19 (TBC1 domain family member 19)
- RALGPS2 (Ral GEF with PH domain and SH3 binding motif 2)
- MVP (major vault protein)
- LINC03124 (long independently transcribed non-coding RNA 3124)
- GALNT12 (polypeptide N-acetylgalactosaminyltransferase 12)
- GCNT1 (glucosaminyl (N-acetyl) transferase 1)
- IFI6 (interferon alpha inducible protein 6)
- CLBA1 (clathrin binding box of aftiphilin containing 1)
- DDX54 (DEAD-box helicase 54)
- GTF2A1 (general transcription factor IIA subunit 1)
- TESK1 (testis associated actin remodelling kinase 1)
- TYK2 (tyrosine kinase 2)
- NPFFR1 (neuropeptide FF receptor 1)
- WDR25 (WD repeat domain 25)
- LINS1 (lines homolog 1)
- PLEKHO1 (pleckstrin homology domain containing O1)
- SLC9A5 (solute carrier family 9 member A5)
- MUM1
